Set: CPC013 A549 6H-s1040-10.0
Species: Homo sapiens
Database: Enrichr library LINCS L1000 Chem Pert
Set type: genes differentially expressed after treatment with a drug or compound
Resource: https://clue.io/

Up-regulated or higher (78):
AAGAB, ACAA2, ACOT9, ADGRB1, ADH5, ALAS1, ANXA11, APIP, APPBP2, ASGR2, ATP2A3, ATP9A, AURKA, B4GALT3, BAHD1, BBIP1, BBS1, C11orf71, CAPRIN2, CDC14B, CENPM, CERS4, CHEK2, CLDN7, CYB5B,
CYP3A43, DHRS12, DOCK9, DPH2, EHD1, EIF1AX, EIF3G, ELK1, ELP4, EPHB3, EPS8, ERAP1, FAM234B, FRS2, GABRP, GALK2, GATA3, GDI2, GNAI3, GULP1, GYS1, H2BC11, H3C11, HAGH, ILK,
INF2, ING1, ITGB3, KCTD5, LINC00588, MNAT1, MUC1, MYLK, NEU2, NPBWR2, NR2F6, OR10J1, PAX8, PGRMC1, PLSCR1, PMP22, PNLIPRP2, PRCP, PTPRF, RARB, RPP38, SLC5A6, SNCA, ST3GAL6, STK25,
TRIM13, ZNF821, ZNF83

Down-regulated or lower (107):
ITPR1, ABCA6, DSG2, CTTN, TADA3, UCP3, IFNA14, NRG1, HTRA1, TUBB6, KNOP1, AMZ2, ZNRF4, P2RY2, ASAP2, MAP2K3, ELOVL6, ARPC2, RPA2, ZNF839, MARS1, KCNK5, FOXM1, AKR1C3, ZNHIT1,
DNAI2, IMPDH1, ZSCAN16, CCHCR1, GPD2, LMX1B, FZD7, RPL18, INE1, ASPH, LMAN2L, HAVCR1, SYNRG, DPYD, ZP2, NPR2, TMEM106C, ZKSCAN5, GPX2, NRP1, PKLR, ECPAS, KLHL9, KDELR2, CALU,
TM9SF1, KIAA0319L, BLTP1, KIR3DL1, ITGB5, NFIB, SLC27A3, LSM14A, NR0B2, ZNF93, ITCH, KCND3, RRAGA, MLX, LRRC14, NOX4, COG7, INPP5D, BNIP3, LHX2, CUL9, PLXNA1, NR4A3, YIF1B, ANAPC5,
NCR3, HMOX1, ZRSR2, ARHGAP28, SOD2, LDB3, PLEKHH3, DTNA, NR0B1, ANK1, RFPL2, TAPBPL, ELAC2, ADCK2, LST1, ADK, BMAL1, ZPBP, CXCL2, PNMA2, ZYX, KIF3B, RBCK1, ADARB1, ZSCAN12,
GNAT1, MAP2K5, CRTAP, COMT, HSPG2, ZZEF1, ADIPOR2
